# IKZF1 KO MOUSE GSE46093 CREEDSID GENE 2547 UP

Organism: Mus musculus (genes given as human orthologs)
Source: ChEA3 benchmark signatures
Content: genes that go up after a single transcription factor is knocked out, knocked down or overexpressed (GEO study)

Genes (367):
ABCA1, ABCG1, ABCG2, ABI2, ABTB3, ACAN, ACOX1, ACY3, ADGRE5, ADGRL2, ADSS1, AGL, AJUBA, ALCAM, ALDH1L1, ALOX5AP, ANXA5, AP1G2, APBB2, APOE, ARHGAP21, ARHGAP5, ARHGEF12, ARHGEF5, ARSI,
ASPH, ATP10A, ATP2B4, B3GNT5, B4GALT4, BACE1, BAIAP2, BBS4, BCL6, BEX1, BLVRB, C1QTNF12, C2CD2, CACNB3, CACNG4, CAPN11, CCDC141, CD200, CD3D, CD4, CD81, CDC42EP4, CDKL5, CDKN1A, CEACAM1,
CLDN12, CLDN4, CLEC11A, CMPK2, CMTM3, CNTNAP2, CORO2B, COX6B2, CRPPA, CTDSP2, CTDSPL, CTNNA1, CTNND1, CTTN, CYFIP1, CYRIA, CYSLTR1, CYTH4, DDIT4, DDX3Y, DDX60, DENND2C, DEPTOR, DGKG, DHX58,
DIO2, DKKL1, DOCK1, DOCK7, DRC12, DSTYK, EFEMP2, EIF2AK2, EIF4EBP1, EMILIN1, EMP1, ENC1, ENG, ENTPD1, EPHX1, ERBB3, FAM163B, FGD1, FJX1, FLRT1, FOSB, FRMD4A, FYN, FZD7, GAB1,
GBP2, GBP5, GFI1B, GFPT2, GKAP1, GMPR, GPR146, GPR162, GPR83, GPRC5B, GPX8, GRIA2, GRN, GSAP, GSTM1, H1-0, H19, HBEGF, HES1, HFE, HHAT, HHIPL2, HMBOX1, HSD17B11, HSPA1B,
ICA1, ID3, IER2, IER3, IFI27, IFI44, IFIH1, IFIT1, IFITM2, IFITM3, IGF1R, IGFBP4, IGLL1, IGSF10, IKZF3, IL12A, IL5, IL6ST, INKA1, INPP1, IQGAP3, IRF7, IRF9, IRGM, IRS1,
ISG15, ISG20, ITGA5, ITGA6, ITGA9, KANSL1L, KCNJ14, KHK, KIF13A, KIRREL1, LAMB2, LAPTM4B, LAYN, LDAF1, LDLRAD3, LDLRAP1, LFNG, LHPP, LMCD1, LRIG1, LRP1, LRRC23, LRRC49, LSR, LTBR,
LXN, MAGED1, MANSC1, MARVELD1, MATN2, MCUB, MDFI, MIB1, MINDY1, MIR675, MPZL2, MSANTD3, MX2, MYH10, MYO10, MYO1B, MYOF, MYZAP, NAB2, NCF2, NCKAP1, NDRG1, NF1, NFAM1, NINJ1,
NMB, NOXO1, NPHS2, NQO1, NR4A1, NR4A3, NSG1, NYNRIN, OAS2, OAS3, OCIAD2, OLFML3, OPHN1, ORAI3, P3H3, PAK1, PARP12, PARP14, PARP16, PCK2, PCYT1A, PDE2A, PDGFRB, PELI2, PHACTR2,
PHLDA1, PHLDB1, PIMREG, PIP4P2, PITPNM2, PKN3, PLCL1, PLD2, PLEKHF1, PLEKHG3, PLK2, PLPP2, PLPP3, PLXDC1, PLXNB2, PLXND1, PMAIP1, POFUT3, PON3, PPIC, PPP1R9B, PRKRA, PROS1, PSRC1, PTGFRN,
PTGR1, PTGS2, PTK7, PTPN14, PXYLP1, RAB34, RAG2, RAPH1, RASGEF1B, RASSF8, RBFOX2, RBMS2, RBPMS, RCOR3, RDH10, RENBP, RGCC, RGL1, RGS10, RGS3, RHOJ, RILPL2, RND1, RNU7-1, RNY3,
RPS6KC1, RSAD2, RSU1, RTP4, RXRA, S100A1, SAV1, SCN2B, SCN4B, SDC1, SEMA7A, SEPTIN8, SERTAD4, SIK1, SKIL, SLC17A9, SLC27A2, SLC31A2, SLC39A4, SLC44A1, SLC7A11, SNORD58B, SNORD87, SNTB2, SNX33,
SOCS2, SP140, SPATA6, SPIN4, SPRED1, SPRY2, SRGAP2, ST6GALNAC3, ST7L, STC1, STK3, STON1, SYDE1, SYT13, SYT14, TBC1D4, TBX21, TBXA2R, TCEAL1, TCEAL8, TCF4, TDRD5, TFE3, THRB, TIFAB,
TMCC1, TMEM132A, TMEM176A, TMEM176B, TMEM65, TNF, TNFSF11, TNFSF9, TNIP2, TNS3, TOR3A, TPD52, TRIB1, TRIM6, TRIP6, TSC22D1, TSPAN2, TST, TTBK2, TULP3, UACA, UBE2L6, UPK1B, USP18, UTY,
VASH2, VAV3, VCL, VIPR2, VKORC1, VWCE, WASF1, WDFY4, WLS, WSCD1, WWC2, XAF1, YPEL2, ZC3H12C, ZCCHC24, ZCCHC3, ZFP36
